Gene set: CPC016 NPC 24H-ag 592-10.0
Species: Homo sapiens
Database: Enrichr library LINCS L1000 Chem Pert
Set type: genes differentially expressed after treatment with a drug or compound
Resource: https://clue.io/

Up-regulated or higher (87):
- DTL (denticleless E3 ubiquitin protein ligase adapter)
- PTK2B (protein tyrosine kinase 2 beta)
- AP2S1 (adaptor related protein complex 2 subunit sigma 1)
- RRP8 (ribosomal RNA processing 8)
- CTTN (cortactin)
- CD40 (CD40 molecule)
- GRID2 (glutamate ionotropic receptor delta type subunit 2)
- DCAF10 (DDB1 and CUL4 associated factor 10)
- TCP11L1 (t-complex 11 like 1)
- CYP2W1 (cytochrome P450 family 2 subfamily W member 1)
- XK (X-linked Kx blood group antigen, Kell and VPS13A binding protein)
- TUBB6 (tubulin beta 6 class V)
- SMC1A (structural maintenance of chromosomes 1A)
- GUF1 (GTP binding elongation factor GUF1)
- TRIM13 (tripartite motif containing 13)
- SCCPDH (saccharopine dehydrogenase (putative))
- GABBR2 (gamma-aminobutyric acid type B receptor subunit 2)
- CACNB2 (calcium voltage-gated channel auxiliary subunit beta 2)
- CEP97 (centrosomal protein 97)
- CCL25 (C-C motif chemokine ligand 25)
- AKAP13 (A-kinase anchoring protein 13)
- CDH3 (cadherin 3)
- TOX4 (TOX high mobility group box family member 4)
- JUN (Jun proto-oncogene, AP-1 transcription factor subunit)
- CROCC (ciliary rootlet coiled-coil, rootletin)
- RGS9 (regulator of G protein signaling 9)
- ADCY2 (adenylate cyclase 2)
- CTF1 (cardiotrophin 1)
- BRD3OS (BRD3 opposite strand)
- USP7 (ubiquitin specific peptidase 7)
- ABCC8 (ATP binding cassette subfamily C member 8)
- RBM15B (RNA binding motif protein 15B)
- ADAM10 (ADAM metallopeptidase domain 10)
- LIN7A (lin-7 cell polarity scaffold A)
- FRZB (frizzled related protein)
- MVB12B (multivesicular body subunit 12B)
- OGT (O-linked N-acetylglucosamine (GlcNAc) transferase)
- MAGOHB (mago homolog B, exon junction complex subunit)
- BAIAP2 (BAR/IMD domain containing adaptor protein 2)
- CTRB2 (chymotrypsinogen B2)
- ANK1 (ankyrin 1)
- MAU2 (MAU2 sister chromatid cohesion factor)
- UBE2C (ubiquitin conjugating enzyme E2 C)
- UCP3 (uncoupling protein 3)
- MAP2K3 (mitogen-activated protein kinase kinase 3)
- NR0B1 (nuclear receptor subfamily 0 group B member 1)
- BTF3P11 (basic transcription factor 3 pseudogene 11)
- WASHC3 (WASH complex subunit 3)
- ADH5 (alcohol dehydrogenase 5 (class III), chi polypeptide)
- ADK (adenosine kinase)
- ASGR1 (asialoglycoprotein receptor 1)
- KDM4A (lysine demethylase 4A)
- APOE (apolipoprotein E)
- TBX10 (T-box transcription factor 10)
- SMYD3 (SET and MYND domain containing 3)
- MAIP1 (matrix AAA peptidase interacting protein 1)
- EFCAB11 (EF-hand calcium binding domain 11)
- HUS1 (HUS1 checkpoint clamp component)
- ANP32A (acidic nuclear phosphoprotein 32 family member A)
- ASRGL1 (asparaginase and isoaspartyl peptidase 1)
- RFX1 (regulatory factor X1)
- EPAS1 (endothelial PAS domain protein 1)
- CBLL1 (Cbl proto-oncogene like 1)
- CDHR1 (cadherin related family member 1)
- EDEM1 (ER degradation enhancing alpha-mannosidase like protein 1)
- CUL9 (cullin 9)
- ANKRD12 (ankyrin repeat domain 12)
- ERLIN1 (ER lipid raft associated 1)
- CREB1 (cAMP responsive element binding protein 1)
- FPR2 (formyl peptide receptor 2)
- PPP2R5D (protein phosphatase 2 regulatory subunit B'delta)
- SNCA (synuclein alpha)
- GTSE1 (G2 and S-phase expressed 1)
- EPOR (erythropoietin receptor)
- PRKAG2 (protein kinase AMP-activated non-catalytic subunit gamma 2)
- CYP2J2 (cytochrome P450 family 2 subfamily J member 2)
- EIF1AX (eukaryotic translation initiation factor 1A X-linked)
- SLC27A3 (solute carrier family 27 member 3)
- BZW1 (basic leucine zipper and W2 domains 1)
- FUT1 (fucosyltransferase 1 (H blood group))
- EP300 (EP300 lysine acetyltransferase)
- ITGB1BP1 (integrin subunit beta 1 binding protein 1)
- PLPBP (pyridoxal phosphate binding protein)
- NR0B2 (nuclear receptor subfamily 0 group B member 2)
- FOXRED2 (FAD dependent oxidoreductase domain containing 2)
- GNAQ (G protein subunit alpha q)
- CPA4 (carboxypeptidase A4)

Down-regulated or lower (42):
ACKR4 ALDH1A3 ARHGAP25 ARID1A ASMT ATP6V1D BAD BCAR3 CALR CCNP CD40 CHD8 CHMP6 COLGALT2 DNAJC22 DR1 ECEL1 EEF1D ERN1 GGA1 GNAI3 HFE KIF14 KIFBP MYO1F
PLEKHH3 PSMG1 STAT5B TJP1 ZNF783 ZNF787 ZNF79 ZNF821 ZNF83 ZNF862 ZNF91 ZNHIT2 ZNHIT3 ZNHIT6 ZPBP ZSCAN12 ZYX
